# MED4

Organism: Homo sapiens
Source: CM4AI KOLF21J CRISPRi Gene Perturbation Atlas, Harmonizome

Up-regulated genes (236):
CD3G, CFAP61, KCTD20, NEU4, TMEM171, ERMN, FNIP1, SERPINB8, BTNL3, CLEC18B, RNASE9, SLC2A9, KLHL1, PCDHA11, PRG4, DCTPP1, EPHX3, NHLRC1, POU3F2, VAX2, FAM120C, ACOT11, RASGRF1, MAB21L3, H2BC12,
PRR35, LTBR, DNAH12, TRIM33, XPO7, CDCP2, SPDYC, PURB, RGS20, C1QL2, ANXA9, CSGALNACT1, NACA2, TRPT1, PMP2, CRB1, FCRL5, KLRD1, PRPF8, SLC30A7, NRROS, TBPL2, SPMIP8, TBX15, SBSN,
RFPL2, EML2, MYOCOS, MTX1, TAFA3, OXT, TAF1B, MACROD1, ATXN10, TLR6, TSNAXIP1, IFIH1, XK, ECM1, ILF2, ACE, TNNC2, TMBIM6, DMPK, FLACC1, CERKL, GABRG1, PNISR, ASIC3, TM4SF20,
ILK, PI4KA, SPMAP2L, ISLR2, CAMK2G, CELF3, ASIC4, ICAM5, IL12A, CD79A, PPEF1, PRM1, DCST1, EPN2, TEX9, PANO1, LURAP1L, TPTE, MROH1, APOBEC3H, GCKR, NRXN1, CCDC63, COX6A2, IGF2,
PIGW, NDC1, TTLL2, BCAS1, TBC1D12, CLDN19, MYL3, FOXA2, TNR, RHOBTB2, ADAD2, CHAD, SPDYE21, SLC5A11, CNKSR1, ARMC12, ALDH3B1, VIPR2, MEOX2, CIMAP2, LGALSL, CFAP52, LOC122526780, HERC4, CACNA1I,
ABCG8, ARG1, HRH4, GHRH, PRG2, GPR107, CDC42SE2, E2F7, REC114, TVP23C, TREX2, GRAPL, ERN2, CFHR3, TBC1D26, EXD3, ACY3, TPTE2, AOC3, PHYHIPL, RGS4, ADGRE5, LIME1, MMP28, CDC73,
GMFG, ANGPTL5, BTG4, MC5R, POU3F4, PRR20G, ZNF628, UBE2L5, SLC9C2, GDI1, ADH6, MYO7A, GHRL, WDR53, C17orf114, SPAG6, UPK1B, KLRK1, VCX, FAM151A, CXCL13, SPAG4, RNF222, GGACT, SLC6A17,
CD27, MX1, ANKRD45, OCIAD2, MZB1, NPIPB15, OR52E5, GGTA1, RSPH14, TTC7B, GORASP2, PDLIM2, CELA3B, ISM2, PRDM6, TMEM217, SH2D6, SLC16A6, TNFSF18, ZNF404, CLDN22, CTCFL, NUDT21, CSNK2A3, NTN5,
CFAP74, CD200R1, AKNAD1, MYO19, COL11A2, GYS2, COX17, VWCE, SLC22A1, RAB1A, ANKRD53, SLC39A4, GNRHR, FNDC5, HIC1, NR1I2, C2orf78, LHX6, PADI6, CYP1A1, SFXN3, SP140L, EFEMP1, ANK3, CTSS,
CXCR2, PSTK, IFI6, TREH, ANGPTL4, LAT, KCNH1, FITM1, AGBL4, CRB3, ANKRD28
